# BRD-K01976263_Emetine Dihydrochloride Hydrate (74)_NCIH2073_6.0_h_0.63_um

Organism: Homo sapiens
Source: Harmonizome dataset LINCS L1000 CMAP Signatures of Differentially Expressed Genes for Small Molecules
Set type: small molecule perturbation
Association: gene-small molecule associations by differential expression of gene following small molecule perturbation
Measurement: gene expression by L1000 assay

Increased expression (99):
- 1060P11.3
- AKAP12 (A-kinase anchoring protein 12)
- ALCAM (activated leukocyte cell adhesion molecule)
- AMOTL2 (angiomotin like 2)
- ARG1 (arginase 1)
- ARHGAP29 (Rho GTPase activating protein 29)
- ARIH1 (ariadne RBR E3 ubiquitin protein ligase 1)
- ATF1 (activating transcription factor 1)
- ATF3 (activating transcription factor 3)
- BEX1 (brain expressed X-linked 1)
- BIRC3 (baculoviral IAP repeat containing 3)
- BMP2 (bone morphogenetic protein 2)
- CADM1 (cell adhesion molecule 1)
- CCL2 (C-C motif chemokine ligand 2)
- CCN1 (cellular communication network factor 1)
- CDKN2AIP (CDKN2A interacting protein)
- CFLAR (CASP8 and FADD like apoptosis regulator)
- CHIC2 (cysteine rich hydrophobic domain 2)
- CLU (clusterin)
- CXCL8 (C-X-C motif chemokine ligand 8)
- DIO1 (iodothyronine deiodinase 1)
- DKK1 (dickkopf Wnt signaling pathway inhibitor 1)
- DLC1 (DLC1 Rho GTPase activating protein)
- DNAJB2 (DnaJ heat shock protein family (Hsp40) member B2)
- DNMBP (dynamin binding protein)
- DUSP5 (dual specificity phosphatase 5)
- DUSP6 (dual specificity phosphatase 6)
- EGFR (epidermal growth factor receptor)
- EHD1 (EH domain containing 1)
- ETS1 (ETS proto-oncogene 1, transcription factor)
- ETS2 (ETS proto-oncogene 2, transcription factor)
- EXOSC4 (exosome component 4)
- F2RL1 (F2R like trypsin receptor 1)
- FGF13 (fibroblast growth factor 13)
- FHL2 (four and a half LIM domains 2)
- FOSL1 (FOS like 1, AP-1 transcription factor subunit)
- GABPB1 (GA binding protein transcription factor subunit beta 1)
- GADD45A (growth arrest and DNA damage inducible alpha)
- GADD45B (growth arrest and DNA damage inducible beta)
- GATA3 (GATA binding protein 3)
- GATM (glycine amidinotransferase)
- GEM (GTP binding protein overexpressed in skeletal muscle)
- GNAS (GNAS complex locus)
- GPRC5A (G protein-coupled receptor class C group 5 member A)
- GRB14 (growth factor receptor bound protein 14)
- H1-2 (H1.2 linker histone, cluster member)
- HAL (histidine ammonia-lyase)
- HP (haptoglobin)
- IER3 (immediate early response 3)
- IFI27 (interferon alpha inducible protein 27)
- JAM3 (junctional adhesion molecule 3)
- JMJD1C (jumonji domain containing 1C)
- JUN (Jun proto-oncogene, AP-1 transcription factor subunit)
- KCTD5 (potassium channel tetramerization domain containing 5)
- KLF10 (KLF transcription factor 10)
- KLF4 (KLF transcription factor 4)
- KLF6 (KLF transcription factor 6)
- KLF7 (KLF transcription factor 7)
- LIF (LIF interleukin 6 family cytokine)
- LMCD1 (LIM and cysteine rich domains 1)
- MIR22HG (MIR22 host gene)
- MYC (MYC proto-oncogene, bHLH transcription factor)
- NFKB1 (nuclear factor kappa B subunit 1)
- NFKB2 (nuclear factor kappa B subunit 2)
- NFKBIA (NFKB inhibitor alpha)
- NR4A3 (nuclear receptor subfamily 4 group A member 3)
- NRG1 (neuregulin 1)
- NRIP1 (nuclear receptor interacting protein 1)
- NUP98 (nucleoporin 98 and 96 precursor)
- PALLD (palladin, cytoskeletal associated protein)
- PDLIM5 (PDZ and LIM domain 5)
- PFDN2 (prefoldin subunit 2)
- PHLDA1 (pleckstrin homology like domain family A member 1)
- PMAIP1 (phorbol-12-myristate-13-acetate-induced protein 1)
- PPP1R15A (protein phosphatase 1 regulatory subunit 15A)
- PTBP2 (polypyrimidine tract binding protein 2)
- RBM15 (RNA binding motif protein 15)
- RDX (radixin)
- RELB (RELB proto-oncogene, NF-kB subunit)
- RGS2 (regulator of G protein signaling 2)
- RIPK2 (receptor interacting serine/threonine kinase 2)
- RRAS2 (RAS related 2)
- RRP8 (ribosomal RNA processing 8)
- RYBP (RING1 and YY1 binding protein)
- S100P (S100 calcium binding protein P)
- SERPINB2 (serpin family B member 2)
- SERPINE1 (serpin family E member 1)
- SIK3 (SIK family kinase 3)
- SWAP70 (switching B cell complex subunit SWAP70)
- TENT5A (terminal nucleotidyltransferase 5A)
- TG (thyroglobulin)
- TKTL1 (transketolase like 1)
- TNFAIP3 (TNF alpha induced protein 3)
- TNFRSF12A (TNF receptor superfamily member 12A)
- TP53BP2 (tumor protein p53 binding protein 2)
- TSC22D2 (TSC22 domain family member 2)
- TUFT1 (tuftelin 1)
- TXNL4B (thioredoxin like 4B)
- WEE1 (WEE1 G2 checkpoint kinase)

Decreased expression (86):
- ADAM9 (ADAM metallopeptidase domain 9)
- NEFH (neurofilament heavy chain)
- KRT18 (keratin 18)
- DNAJB1 (DnaJ heat shock protein family (Hsp40) member B1)
- MMP12 (matrix metallopeptidase 12)
- DDIT4 (DNA damage inducible transcript 4)
- IDH1 (isocitrate dehydrogenase (NADP(+)) 1)
- TBC1D16 (TBC1 domain family member 16)
- HSPA1A (heat shock protein family A (Hsp70) member 1A)
- SEL1L3 (SEL1L family member 3)
- G6PD (glucose-6-phosphate dehydrogenase)
- SCPEP1 (serine carboxypeptidase 1)
- HERPUD1 (homocysteine inducible ER protein with ubiquitin like domain 1)
- GAS1 (growth arrest specific 1)
- MEIS2 (Meis homeobox 2)
- MLEC (malectin)
- SLC39A6 (solute carrier family 39 member 6)
- NQO1 (NAD(P)H quinone dehydrogenase 1)
- TUSC3 (tumor suppressor candidate 3)
- LUM (lumican)
- PLBD1 (phospholipase B domain containing 1)
- PDIA6 (protein disulfide isomerase family A member 6)
- C1QA (complement C1q A chain)
- IGKV4-1 (immunoglobulin kappa variable 4-1)
- TGFB1 (transforming growth factor beta 1)
- SYNM (synemin)
- PERP (p53 apoptosis effector related to PMP22)
- SLC2A3 (solute carrier family 2 member 3)
- GPD1L (glycerol-3-phosphate dehydrogenase 1 like)
- DAB2 (DAB adaptor protein 2)
- TDO2 (tryptophan 2,3-dioxygenase)
- RBP1 (retinol binding protein 1)
- NPTX2 (neuronal pentraxin 2)
- HSPA6 (heat shock protein family A (Hsp70) member 6)
- BCHE (butyrylcholinesterase)
- ZNF586 (zinc finger protein 586)
- CCL8 (C-C motif chemokine ligand 8)
- LYPD1 (LY6/PLAUR domain containing 1)
- KAZN (kazrin, periplakin interacting protein)
- GZMA (granzyme A)
- CSRP1 (cysteine and glycine rich protein 1)
- LPAR6 (lysophosphatidic acid receptor 6)
- CHST1 (carbohydrate sulfotransferase 1)
- MDFIC (MyoD family inhibitor domain containing)
- S100A7 (S100 calcium binding protein A7)
- IGL (immunoglobulin lambda locus)
- S100A8 (S100 calcium binding protein A8)
- COXFA4L2 (cytochrome c oxidase hypoxia associated subunit FA4L2)
- RPA1 (replication protein A1)
- HSPA8 (heat shock protein family A (Hsp70) member 8)
- CHI3L1 (chitinase 3 like 1)
- MEIS1 (Meis homeobox 1)
- OLFM4 (olfactomedin 4)
- FKBP11 (FKBP prolyl isomerase 11)
- CXCL11 (C-X-C motif chemokine ligand 11)
- TBC1D31 (TBC1 domain family member 31)
- CTSZ (cathepsin Z)
- B3GNT1
- MN1 (MN1 proto-oncogene, transcriptional regulator)
- PKM (pyruvate kinase M1/2)
- RAD51C (RAD51 paralog C)
- ADD3 (adducin 3)
- GRN (granulin precursor)
- SNX10 (sorting nexin 10)
- ATP2A3 (ATPase sarcoplasmic/endoplasmic reticulum Ca2+ transporting 3)
- AKAP1 (A-kinase anchoring protein 1)
- ABCC4 (ATP binding cassette subfamily C member 4 (PEL blood group))
- SEL1L (SEL1L adaptor subunit of SYVN1 ubiquitin ligase)
- CFB (complement factor B)
- TNFSF10 (TNF superfamily member 10)
- LIPA (lipase A, lysosomal acid type)
- TMEM45A (transmembrane protein 45A)
- VLDLR (very low density lipoprotein receptor)
- HMG20B (high mobility group 20B)
- CD46 (CD46 molecule)
- XCL1 (X-C motif chemokine ligand 1)
- ANXA4 (annexin A4)
- TMEM14A (transmembrane protein 14A)
- TM4SF1 (transmembrane 4 L six family member 1)
- TPM2 (tropomyosin 2)
- S100A9 (S100 calcium binding protein A9)
- FBLN1 (fibulin 1)
- UNC13B (unc-13 homolog B)
- SCD (stearoyl-CoA desaturase)
- TP53TG1 (TP53 target 1)
- CCL5 (C-C motif chemokine ligand 5)
